Genome-Wide Maps Chromatin State GSE142815 1
Mus musculus, Enrichr library RNAseq Automatic GEO Signatures Mouse

Study: GSE142815
Set type: genes differentially expressed between conditions of a GEO RNA-seq study

Up-regulated or higher (250):
1810055G02Rik, AA986860, Aass, Abat, Abcd1, Abcg5, Abcg8, Acmsd, Adcy9, Aifm2, AIM1, Aldh1b1, Aldh1l1, Ank3, Ankrd33b, Ap3s1-ps2, Apoa4, Apoc2, Apol9a, Aqp4, Arhgef37, Arl4d, Tat, Atosa, Bcl2l1,
Bhmt, Bhmt1b, Bmf, Btg2, C1qa, C1qb, C1qc, C4b, C6, C9, Camk1d, Camk2b, Ccn2, Cd44, Cd52, Cd5l, Cd74, Cdip1, Cebpb, Cenpm, Cep85, Ces1g, Ces2c, Chd9, Ciart,
Cimap1b, Cisd1, Clec1b, Clec4f, Clec7a, Cnbd2, Col4a2, Coq8a, Cps1, Cpt1a, Csf1r, Csf2rb, Cth, Ctsl, Ctss, Cxcl9, Cyp17a1, Cyp21a1, Cyp2c39, Cyp4a32, Cyp4f15, Cyp8b1, Cytip, Ddit4, Dock2,
Dock8, Dqx1, E030018B13Rik, Eif4ebp3, Ell2, Elovl3, Erdr1x, Errfi1, Etnk2, Fam222a, Fam234b, Fam53b, Fbxo31, Fcgr3, Fcgr4, Fkbp5, Ftcd, Gadd45g, Gbp2b, Gfra1, Gnmt, Got1, Gpat4, Gpcpd1, Gstm2,
Gstt3, Gulo, Gvin1, H2-Aa, H2-Ab1, H2-DMa, H2-DMb1, H2-Eb1, H2-Q6, H2-Q7, Hal, Hamp2, Hpd, Hsd17b10, Ifi204, Igfbp1, Il18bp, Il1r1, Il6ra, Insig2, Ipmk, Irf5, Jade2, Kcnk5, Klf15,
Klf2, Kmo, Laptm5, Lcn2, Ldhd, Lipe, Lpin1, Lpin2, Lrp1, Ly6e, Ly86, Mafb, Map3k5, Mapkapk2, Marco, Me3, Mfsd2a, Midn, Miga1, Mknk2, Mpeg1, Mpzl2, Mt1, Mt2, Mtarc1,
Ncoa4-ps, Ndrg1, Nlrc5, Nnmt, Noct, Oaf, Oat, Orm1, Orm2, Orm3, Pck1, Pfkfb1, Phlda1, Pigr, Pla2g15, Pla2g7, Plbd1, Plekha6, Pnpla2, Pold4, Ppargc1a, Ppargc1b, Ppm1k, Ppp1r10, Pptc7,
Prodh, Psmb9, Pxmp2, Raet1d, Rarres1, Rasa3, Rbp1, Retreg1, Rhbg, Rnd1, RP23-234F23.1, Rsad2, S100a10, Saa1, Saa2, Samhd1, Sds, Scarb1, Scd1, Sla, Serinc3, Serpina12, Serpina3g, Serpina3m, Serpina3n,
Slc13a3, Slc15a2, Slc15a3, Slc15a4, Slc16a10, Slc22a7, Slc25a15, Slc25a22, Slc25a25, Slc25a51, Slc35e2, Slc38a4, Slc43a1, Slc49a4, Slc7a2, Slc8b1, Smim19, Smpd3, Sorbs3, Srrm4, St3gal5, Sulf2, Sult1a1, Sult1b1, Sult2a5,
Sun2, Tango2, Tap1, Tdo2, Tff3, Tgtp1, Tmem120a, Tmem268, Tmem51, Tmsb4x, Treh, Trp53inp1, Tsc22d3, Tstd1, Tyrobp, Ugt1a5, Unc93b1, Upp2, Vcam1, Blm, Wbp1l, Wfdc21, Xlr4a, Zap70, Zbtb16

Down-regulated or lower (250):
Inhbc, Mphosph10, Mybbp1a, Tkfc, Rai14, Mbl2, Gm10182, Cd63, Acot4, Fzd7, Cbr1, C1galt1, Zfp292, 2410002F23Rik, Srm, Csad, Hyou1, Prmt3, Akr1c19, Ppp1r14b, Zbtb20, Mfhas1, Setd1a, Pus7, Camkk2,
Slc6a9, Pnpla1, Gm18635, Derl3, Sgk3, Pinx1, Gm12291, Gpatch4, Cyp2j9, Gm45038, Onecut1, Ubxn4, Bcor, Slc35d1, Cux2, Nfat5, Raver1, Jagn1, Creld2, Utp20, Tbc1d24, mt-Atp8, Eif2s2, Wdr43, Sgf29,
Bet1, Hcn3, Top1, Atp2b2, Manf, Eif2b3, Pnpla3, Rpf2, Acnat2, Col27a1, Hsp90b1, Slc17a2, Dynlt1b, Serpina9, Mrpl23-ps1, Mak16, Fubp1, Ahctf1, Tle4, Ppan, Pelo, Rrp1b, Adarb2, Tcerg1, Slc22a27,
Mga, Rfx5, Hspa5, Slc22a26, Angptl8, Amigo1, Abcd2, AC132444.6, Retsat, Sars1, Net1, Derl2, Wdr75, GM21962, Pcgf6, Mdn1, Lrp2bp, Ddx21, Dhx33, Vegfb, Brix1, Ccdc86, Timm9, Dipk2a, Nmrk1,
Alas1, Serpina7, Slc30a10, Spaca6, Lrp4, Agl, Gm43712, Serpina4-ps1, Cars1, Ptma, Sdf2l1, Slc16a6, U2surp, Tspan4, Tgm1, Plekhb1, Pgk1-rs7, Srsf3, Cyp2c38, Fam135a, Hao2, Prlr, A1bg, Rps6kb1, Zfp385a,
Pllp, Pdia4, Snrpa, Rbm34, Ikbkg, Serp1, Ufl1, Pdilt, Hspb1, Myef2, Gm5641, Fgf21, Larp4b, Albfm1, Serpina6, Arpp19, Cyp2a4, Gm9892, Pter, Mettl1, Slc30a1, Fahd1, Dnttip2, Tcf24, Cdc34,
Hes1, Nop58, Cyp2c69, Xpot, Crybg3, Rars1, Setd4, Camsap3, Tubb2a, Yars1, Mgst3, Rps8, Ski, Bysl, Sos2, E2f8, Sdad1, Hsp90aa1, Tubb4b, Tm6sf2, Chordc1, Rrp12, Nr1h4, Dcun1d1, Nrep,
Xiap, Amd1, Ugt2b5, Idi1-ps2, Nop56, Zcchc9, Nop2, Htatip2, Me1, Selenok, Gclc, Ephx1, Nolc1, Gss, Hnrnpdl, Tsku, Ces1f, Gclm, Stk38l, Aox1, Prox1, Cyp2c68, Ugt1a2, Nr2f2, Rif1,
Gadd45b, Lcorl, Cyp2c40, Kansl2, Pnpt1, Gm42669, Ttc14, Gtpbp4, Inhba, Hsd3b1, Adgrl2, Gadd45a, Ptges3, Eea1, Gm16332, Cyp7a1, Tbx3, Socs2, Arrdc3, Gpd2, Dna2, Hnrnpd, Utp14a, Gm43442, Plpp5,
Gm18180, Tkt, Pcp4l1, Dkc1, Pprc1, Nol8, Pklr, Mup19, Gsdme, Cebpg, Dynll1, Mettl13, Als2cl, Paqr9, A930033H14Rik, Slc16a1, Rrn3, Gm10600, Shfl, Ide, Mrto4, Gnl3, Nucleolin, Hipk2, Slc17a8
